LEO1
Homo sapiens, Harmonizome dataset CM4AI KOLF21J CRISPRi Gene Perturbation Atlas

Leo1, Paf1/RNA polymerase II complex component, homolog (S. cerevisiae). LEO1, parafibromin (CDC73; MIM 607393), CTR9 (MIM 609366), and PAF1 (MIM 610506) form the PAF protein complex that associates with the RNA polymerase II subunit POLR2A (MIM 180660) and with a histone methyltransferase complex (Rozenblatt-Rosen et al., 2005 [PubMed 15632063]).[supplied by OMIM, Mar 2008] (NCBI Entrez Gene Database, 123169)

Set type: gene perturbation
Association: gene-gene perturbation associations by differential expression of gene A following perturbation of gene B
Measurement: gene expression by RNA-seq

Increased expression (309):
ELAVL4 CD1C PPBP BTK ADRB2 HGD TM4SF20 RRAD DRICH1 DSG3 ARHGAP36 TBR1 NOL3 SPAM1 IGFL2 ALOX15 TBX20 SLC22A10 COL19A1 PLVAP COX4I2 CD274 CD5 ZACN DNAJC5B
CHRND FAM180A SCGN SLC30A2 NEU4 GPR21 KCNE4 FABP12 SYCE3 LGI3 S100A1 PTK6 B3GNT8 PRDM12 RASSF6 TMC3 GRP SP6 PPIAL4G TMEM217 TMEM71 LYNX1 SP7 ESPN GFI1
TRPV3 F7 TNFRSF4 GNAT2 GNAT3 HPGD HCST MS4A15 ALDH8A1 DNAI2 CIROZ BEND2 DNAAF1 GSG1L PLCZ1 ANO3 TMPRSS4 OR52E5 OR51M1 GCSAM NGEF ZNF705G F5 HAO1 NECTIN4
H2BC1 ZNF475 EXOC1L FAM240A LINC02268 IRF2-DT H4C14 H2BW2 ITPRID1 ATP5MGL DUSP29 CCDC198 MISP3 GATA3 MS4A3 RNF183 OVOL3 CIMIP2B OR2AT4 MSX1 PTP4A1 CATSPERD MEOX1 ANXA10 DAO
DSG1 PCDHB11 GGT5 TFEB TPTE LEF1 BEST3 COX8C LRRC72 VCX3B CNTFR CCR9 MYOT SEMA3G KLRF2 TBX4 SLAMF6 MIP CD300LG HCRT SLFN12L ISL1 IL11 IL1A KLK15
LPAR5 FUT6 AADAT PCDHGB5 PTPN20 OCM VTCN1 NT5DC4 CHRM4 DEFB134 ACSBG2 SIGLEC16 HCLS1 PCDHGA4 CLDN34 CTAGE4 NLRC4 EDN2 SLC14A2 GRIN1 RNASE11 IL19 CAMK2B FBXO39 SLC25A52
GOLGA6B PAG1 HPD SLC52A1 SPINK8 TREH NTN5 CFB OR6B1 FAM151A HIGD1C DSPP FAM81B RNASE1 GAGE10 PPP1R27 EMCN SLC36A2 CCDC177 ROBO4 FGF9 OR52N2 OR52N5 ARHGAP40 TYR
ADRA1B ZBED6 ANXA1 LYPD5 IDI2 SHISA3 SEL1L2 GPR62 PRTN3 BPIFB1 KCTD4 CTSF IQSEC3 ARID5A CDH7 MPDZ CREB5 CORIN H2AJ DHX29 MYOCOS MASP2 MYO15A ACMSD HSD17B2
GYPE VCX CCDC63 ZNF396 IKZF3 PZP PHTF2 TUBB2B RPS12 RALGPS2 LRATD1 ADAM8 UGT3A1 THUMPD2 RPS14 LRRC20 ANKRD12 ZNFX1 NUP188 RPL11 SPIB RALGAPB ELF1 GNB5 ZBTB33
FTL BTF3 CDK9 OSBPL7 ARL17B TAF13 RNPS1 HSPB9 MIGA2 CD177 CDHR4 BCDIN3D C3orf22 CCDC28B BCAP29 CALM2 ZNF16 LYPLA1 KIF5A VPS26A SELENOK NHSL2 GON4L GYS1 INTS13
ADAM22 PTPN11 DLGAP2 AOPEP AMPD2 TRAPPC3 IGFBP2 H2BC11 TRNT1 SKIC8 FXR1 HTR1F ZNF595 CDC26 STIP1 MICAL3 TPP2 DOCK4 TGS1 SLC9C1 RAP1B GPCPD1 RPLP1 FAM161A MOB3B
NOP14 UBE2S ZDHHC17 SF3B5 ANAPC11 KLC1 BCAS3 SLC22A2 VMA21 ASH1L FBXO11 ZNF566 PLCG2 SFXN2 EPHA3 FIS1 DNA2 RNFT2 YY1AP1 SLC12A7 FBXO7 DENND6A TAC3 ZSCAN20 SLIRP
STK32B SERBP1 TULP3 SPTAN1 CCT2 RAB2B CAMK4 FUOM GAPVD1

Decreased expression (165):
MYH2 EPHA5 CR1 CDH12 ULBP3 ZNF467 DCAF4L1 CD160 WBP2NL SFN SOX7 ADIRF PTGDS ENPP3 ZNF471 TTBK1 OR2AG2 CSTL1 HIPK4 LRRC61 NT5E CORO6 OVCH2 EVPL NFAM1
RAMP1 OTX1 TNC DPPA3 ANPEP EPHX4 HRH1 SLC22A14 ADRA2B ALS2CL ASCL5 GPR87 TF ZNF221 HLA-G CITED1 KLHDC1 SERPINB4 PCDHGA7 LAIR1 GABRR1 THPO LRRC38 LRRIQ3 KCNK17
IPCEF1 DNAAF9 WNT5B CD36 GSTM2 PVALEF NLRP7 SHISAL2A MVB12A PJVK SLC10A1 KCP ZFP2 ZC3H6 FOXP1 GUCY2C DHRSX KDM6A FLVCR2 SOX4 TRIM65 CDC25B MRPL52 PSAT1 COL18A1
SH3BGRL3 WDR81 RDH12 VTI1B USP40 ELAVL2 LGR4 SERPINH1 C8orf34 LEO1 ZNF532 LAG3 FMC1 MESP2 LZTR1 CTSA ACOXL RAB24 SAE1 ZBTB1 NRXN1 MYO9A RYR2 NFATC4 ARL4A
FUT8 TPM1 KCND2 MAL2 ABCC6 ZNF230 HNRNPA1L2 ZNF790 CHRM2 BATF3 ZNF837 RPS6KA4 ACAN LRRC8D GNPTAB TRMT5 ZNF845 TCF7L2 SQSTM1 SHISA6 MAN2A1 ERGIC2 MORN4 C1orf21 USP18
TPM2 CABP1 BTD PLD5 STYX PCIF1 HS6ST3 PSTPIP2 IRAK2 CSRNP2 ROR2 ANKRD13D ZNF184 ZNF521 STX7 PCDH7 CRIM1 TMEM63B TTC7B TTC39C GJA1 ZDHHC14 KIAA1614 ZFHX3 RAB37
ATG3 SNRNP200 IL17RB AP4E1 SUMO1 RAB11B MAN2C1 AGL EEF1AKMT4 SS18L2 APC2 TCHP COQ6 UQCC2 SLC7A11
